Organism: Homo sapiens
Source: Enrichr library LINCS L1000 Chem Pert
Set type: genes differentially expressed after treatment with a drug or compound
Resource: https://clue.io/

Up-regulated or higher (6):
ADH5, ARHGAP28, AURKA, CREB3L1, MCM3, PTK2B

Down-regulated or lower (5):
- ALPK1 (alpha kinase 1)
- CASKIN2 (CASK interacting protein 2)
- DYNLL1 (dynein light chain LC8-type 1)
- GSK3A (glycogen synthase kinase 3 alpha)
- ADK (adenosine kinase)

Set: CPC009 PC3 6H-BRD-K65242613-10.0
